ingenol
Homo sapiens, Harmonizome dataset LINCS L1000 CMAP Chemical Perturbation Consensus Signatures

Set type: small molecule perturbation
Association: gene-small molecule associations by differential expression of gene following small molecule perturbation
Measurement: gene expression by L1000 assay

Increased expression (1):
MMP1
